Organism: Homo sapiens
Source: CM4AI KOLF21J CRISPRi Gene Perturbation Atlas, Harmonizome

Up-regulated genes (324):
ABCC9, ABCG5, ACAN, ACP3, ACTA1, AFF1, AGPAT5, AGR2, AKAIN1, AKR1D1, ALPK2, AMBP, ANKRD30B, ANKRD9, APBB1IP, API5, APOL6, ARHGAP28, ASAH2, ASB11, ATF7IP, ATP1A4, ATP5MGL, AVP, BAHCC1,
BHLHA9, BRF1, BRSK1, BSND, BTNL2, BTNL9, C20orf204, C2CD4B, C9, CACNA1F, CALCA, CAMK2B, CAPSL, CCDC116, CCDC197, CCNJL, CCR6, CCR9, CD274, CDH17, CEACAM20, CENPL, CER1, CES4A, CFAP99,
CFB, CFI, CHTF8, CISH, CKAP5, CLDN23, CLDN9, CLIC2, CLIC3, CLIC5, CNTFR, COL6A5, COLEC10, COX6A2, CPB2, CPHXL, CPNE5, CSAG1, CSTL1, CTXND1, CUTC, CXCR4, CYGB, DCX, DDX1,
DDX4, DEFB131B, DEPP1, DEUP1, DHRS9, DQX1, DUOXA1, EBI3, ELL2, ENOX1, ENPP3, ERCC6L2, EXD2, EYA4, F2RL2, FABP12, FAM163A, FAM167A, FAM181B, FAM240A, FAM81B, FAT2, FBXO10, FCER1G, FCN3,
FETUB, FGFBP1, FKBP1B, FOSB, FUCA1, GALNT9, GBP1, GDPD4, GFY, GH1, GJB7, GLYATL1B, GLYATL2, GMPPB, GNAI3, GPR179, GPRC5B, GPRC6A, GRAP, GRN, GTF2A1L, HCRT, HDC, HEYL, HMX2,
HSBP1L1, HSH2D, HTRA4, IFIT1B, IFT22, IGFL3, IL36R, INSM1, INSYN1, INSYN2B, INVS, IRF4, IRX4, ISL2, ITGA5, KCNH4, KCNK10, KCNK15, KCNS2, KCNT1, KCNV2, KCTD21, KLHL1, KLK6, KRT16,
KRT36, LAMP1, LCA5, LHX5, LIAS, LRRC71, LRRC72, MACF1, MATN1, MEMO1, MEPE, MGAT4A, MRLN, MTMR11, MUC5B, MUCL3, MXRA5, MYCN, MYO16, MYO7A, NBPF14, NECAB2, NELL1, NFAT5, NFE2,
NFIA, NFILZ, NIPSNAP1, NLRP9, NME6, NOX1, NPFFR2, NPIPB15, NPIPB9, NPSR1, NR5A2, NUP210, NWD1, OCM, OGFOD1, OLAH, OR52H1, OR5B2, OR8A1, OSTN, OTOP2, PARP3, PCCB, PCDHB13, PCDHB15,
PCDHGC3, PCP4L1, PDIA5, PDZD9, PEAK3, PEG10, PGGT1B, PHYKPL, PIK3C3, PITPNA, PLEKHA7, POLK, POTEJ, PPDPFL, PPIL3, PPP1R1B, PPP2R5E, PRDM7, PRELP, PRICKLE4, PROX1, PRSS22, PSME3IP1, PTER, PTH,
PTK6, PTPRS, PXDC1, RAB27B, RAB39A, RAG2, RASAL1, RASD1, RELB, RFPL3, RFWD3, RGS4, RIMBP2, RIN1, RMND1, RNASEL, RNF17, RPH3A, RSPRY1, RTP3, RUMY1, SAMD11, SARS2, SCGN, SCNN1B,
SEPTIN11, SETD5, SFTPB, SHD, SHROOM3, SLAMF1, SLC16A8, SLC22A10, SLC2A7, SLC38A3, SLC39A4, SLC46A3, SLC4A10, SLC51A, SLC52A1, SLC6A20, SMAD1, SMIM3, SOX3, SPATA1, SPATA4, SPI1, SQLE, SQOR, SRL,
STOML3, STX2, SUGP1, SULT2A1, SYCE3, SYS1, TACR2, TACSTD2, TATDN1, TBC1D26, TBCD, TEX12, TGFBR1, TGM1, THBD, THPO, THTPA, TLL2, TMEM102, TMEM139, TMEM51, TMEM65, TMEM86A, TMPRSS12, TNFRSF18,
TPSG1, TSPAN16, TUBB8, TXNDC16, UBE2U, UQCRHL, USP26, VGLL3, VMAC, VMO1, VSX2, VWA7, WBP2NL, WNT11, XCL2, YAF2, YTHDF3, ZACN, ZBTB40, ZDHHC11, ZNF132, ZNF319, ZNF492, ZYX

Silenced gene: FAM229A
